Organism: Homo sapiens
Source: Harmonizome dataset LINCS L1000 CMAP Signatures of Differentially Expressed Genes for Small Molecules
Set type: small molecule perturbation
Association: gene-small molecule associations by differential expression of gene following small molecule perturbation
Measurement: gene expression by L1000 assay

Increased expression (37):
ACBD3, ADIRF, ATF3, BPHL, CCNA1, CP, CRYAB, DAPK1, DKK1, DPYSL2, DSG2, F2RL1, GABRP, IFI6, IFIT1, IGF2BP3, IGFBP7, ISG15, KRT23, MGP, MICALL1, MT1X, MX1, MXRA7, NEDD9,
NRN1, NT5E, PDGFD, PLAAT3, RCAN1, RGCC, RRAS2, SOCS2, SPTBN1, TIMP2, TUBB2A, WT1

Decreased expression (46):
RUNX1T1, CEACAM6, IL1R2, SPOCK2, CD24, BAX, CXCL5, CEACAM8, S100A9, PPP1R3C, ROBO1, KLK6, LCN2, SQSTM1, SORD, NRCAM, CA12, BSG, AZU1, MRPS2, S100A12, OLFM4, FLRT2, HEATR1, CAMP,
1060P11.3, TCN1, KYNU, NSDHL, H2BC8, HP, G6PD, DEPTOR, CPS1, DEFA4, SECISBP2L, GRWD1, AKR1C1, CKAP4, NEBL, ERBB4, NEAT1, ISOC1, IFRD2, MLPH, S100P

Gene set: BRD-A37704979_SB-203580_A375_24_h_1.11_um
